Set: GPR87 knockdown 96h HCC515
Species: Homo sapiens
Database: Enrichr library L1000 Kinase and GPCR Perturbations
Set type: genes differentially expressed after knockdown, knockout, mutation or overexpression of the named gene
Resource: https://clue.io/

Up-regulated or higher (300):
ZNF468, EML3, COX17, ATP12A, TBC1D12, TIA1, GRAMD1C, LIPE, COPE, ANKH, CEP131, XPNPEP3, TLR2, HCAR3, ASIC3, TRIP6, SRSF1, UBQLN4, ERCC4, ZNF674, LOC100127972, KLK13, CST5, SLC9A5, TLX1,
SARAF, ERC2-IT1, HNRNPK, ZIC4, POLH, PEX7, BCL9, CLEC16A, PSG4, LOC1720, ACTL7B, IER2, MMADHC, RPL23AP32, FKBPL, ZNF43, DAPP1, GPR4, NUP214, P2RX7, C2orf42, MED15, DGCR11, TAS2R7, CRYBA4,
DMC1, HSPB1, NPM1, TEX13B, CASP10, RAD54L, CCDC121, H6PD, UBE2D1, GET3, CHRNB4, CYLC2, SPTLC2, C9orf40, ABCA12, SLC35G2, VENTXP1, TGM4, ID2, ELAVL2, PRKRA, GCM2, ZNF160, GPR45, ANXA4,
FAM106A, KLK10, STS, RPL26, PKMYT1, VAC14, KCND2, ELMO2, CHRNB2, ALS2CL, PSMD5, ING3, PSORS1C2, CASP2, ZNF142, FOXI1, FAM53B, DLL3, MRPS12, RCL1, MAP2K5, ERP44, SLC38A10, MAP4K1, LCE2B,
GTF2E2, UPK3A, BTN1A1, EMD, TMEM74B, EDF1, LOC57399, KANSL3, LDLRAD4, RAB9BP1, MED1, GPATCH8, MFSD11, ZNF611, ZFP2, TAAR3P, RPS6, MAGED2, PRR11, RAD21L1, TRADD, TCF20, SYNE1, DRD3, OGA,
SUGP1, HAUS2, TUBA8, ITSN1, GGA2, BTN2A3P, NEMP1, CBX7, ZNF669, GUCY1A2, AGBL3, UFSP2, TRPM2, SMIM2, DNAI1, MAPKAPK2, HOXD9, PRPF19, PRRX2, MAML1, KANSL1L, ELK1, ZNF253, ZNF506, AMELX,
PLCL1, SH2D3C, TBC1D19, EPHX2, ZBTB33, SHMT1, TTK, DOCK5, PCDHB12, PSMD4, ZBTB7C, CPT2, TNP2, LENEP, TAF7L, DELEC1, VPS13C, CDC14B, GLRA3, HDAC9, LMNB1, EPHB6, CCIN, CYBC1, CFAP410,
FRS3, RASGRP2, MIIP, DIP2A, NNMT, CD3E, SLC4A10, MAK16, USH2A, PRF1, PAPOLB, HEXA-AS1, GPRIN2, TCF4, TP53, PIEZO1, SMIM7, IVNS1ABP, SLC7A11, CNGB3, POU3F4, OR2H1, SIK3, HES1, TTTY2,
GAB1, TBC1D8B, MYT1, MAPK8, OXLD1, TGOLN2, PRKCH, SFI1, THAP9, MEPE, CLXN, IP6K1, FLJ42627, LGALS2, RNF8, EGOT, EIF4G1, DNMT3B, DMRT1, PRB3, DCAF11, NSUN7, DPY19L1P1, PDE6G, ZNF200,
SYDE1, RPH3AL, ZNF442, RRM1, ATXN3L, AAGAB, AP4E1, FDXR, POGZ, SULT2B1, TRAIP, MZT2B, RPS15, ELP6, ZBTB20, INTS7, CNR2, PKM, BBX, AURKC, LARP7, PCBD1, CMKLR2, RBM22, ANTKMT,
SELL, HYAL4, BID, PF4, ZNF821, RASGRP1, GOLGA2P5, NFATC2IP, ZNF721, PNPLA2, RAB3IL1, FBXW12, TADA3, SYCE1L, ULK2, CD36, GPR143, SUB1, U2AF1, PRPH2, GOLIM4, HOXB5, CYB561D2, PRR34, RFPL1,
TTLL12, INHA, CLASRP, ANKRD6, MCPH1, ADISSP, CLCA2, SERPINB2, RPP30, AGO4, UBOX5, PAN2, MAST2, ESPN, ZNF492, MIR600HG, RALYL, OSTM1, MZF1, SLC25A16, NAGK, S1PR1, TEX12, OSBPL2, CA5A

Down-regulated or lower (300):
AAAS, AANAT, ABCC9, ACAT2, ACTR1A, ADAMTS2, ADAMTS8, ADAMTSL2, ADGRL3, ADPRH, AGPAT2, AIFM1, AKAP13, AKAP9, ALDH18A1, AMBRA1, ARAF, ARHGEF15, ARID4B, ARSB, ASB7, ATF6, ATP8A2, AVPR2, BAGE,
BCL2L10, BDKRB1, BMP8A, BOK, BRD7P3, BRIX1, C13ORF41, C19orf53, C21orf91, C3orf36, CABP1, CACNA1A, CACNA1F, CASQ1, CC2D1A, CCDC28A, CCS, CD40LG, CDH8, CDKN2D, CFAP298, CHMP5, CHRM4, CHRNA4, CHRNA5,
CLCN6, CLDN11, CLTB, CNGB1, COPS8, CRHR2, CRYBA2, CXCR3, CYTH3, DCAF6, DCAKD, DDX1, DDX19A, DEF8, DLC1, DMD, DNPH1, DOC2B, DOT1L, DPEP1, DTX3, DUSP14, EDEM3, EEF1AKMT2, EEF1AKMT3,
EIF2B2, EIF3J, ENTPD2, EPCIP, ERICH1, ESRRB, EXOSC8, F2RL2, FAM184A, FAM66D, FBXL18, FGF8, FKRP, FOXA2, FOXJ1, FSCN2, GABARAP, GABRA2, GALR2, GAST, GATB, GCGR, GLP1R, GMNN, GNAS,
GNAT1, GPATCH4, GPR137, GPR22, GPR32, GRIA3, GSK3B, GSTT4, GTF2F2, GTF3C3, GZMA, H2BC11, H2BC5, H2BC7, H4C5, H4C7, H4C8, HACD3, HAND2, HBBP1, HEYL, HIC1, HIPK1, HNRNPAB, HOXA11,
HPGDS, HSPA4, ICOS, IDH3G, JAK3, KCNC2, KCNC3, KCNH4, KIF25-AS1, KIF5A, KLHDC2, KMT2D, KPNA1, KRT35, KRT8, KRT85, LAMA1, LDB1, LDLR, LFNG, LHX6, LINC00260, LINC00328, LLGL1, LOC100294145,
LOC220077, LOC400084, LOC440792, MACO1, MAIP1, MAP4K2, MAPK4, MBOAT7, MCOLN3, METTL16, MGAT5, MINDY2, MOBP, MOSPD3, MTNR1B, MUC8, MVK, MXRA8, MYH9, MYO5A, N4BP1, NCLN, NEK1, NGRN, NKX2-1,
NOC2L, NOS2, NOS3, NPC1L1, NR2C2, NR2F6, NRAS, NRCAM, NSL1, NSMCE4A, NTN3, NTNG1, NUP133, NXF3, OLFM1, OR2W1, OR3A2, OR7E19P, PANX1, PAPPA2, PARVA, PCDHA2, PCDHGA9, PDE3B, PDE7B,
PDIA5, PDX1, PEX10, PGP, PHF24, PHKA1, PHLPP2, PI4K2A, PIK3R2, PLCB3, PLEKHH3, PLTP, POLR1G, POM121L2, POMGNT1, POU3F3, PPP2R5A, PRDM10, PRKCE, PRKY, PRLR, PSKH1, PSME3IP1, PTBP2, PTDSS2,
PXN, PYY, RAB27B, RAB35, RANBP10, RAP1GAP2, RARS1, RBBP6, RBBP9, RBM10, RHO, RPS3, RRN3, RUNX1, S1PR2, SCN2B, SERPINA10, SGF29, SIDT1, SIGLEC8, SKIC3, SLC17A7, SLC25A22, SLC25A40, SLC35E2B,
SLC39A8, SLC5A5, SMARCAL1, SMPD1, SOAT2, SOX1, SSTR1, SUOX, SYTL2, TAF6L, TBCE, TBX1, TCP10L3, TDP2, TEAD1, TEP1, TEX261, TIMM22, TIMM23, TLX2, TMEM238L, TNK2, TNNI2, TNNT2, TOP3A,
TOX, TP53I11, TPP2, TRBC2, TRIM33, TSSK1B, TUB, UCP1, USP21, VPS26C, VPS39, VPS45, WASF1, WDR55, XIAP, XRCC4, YIF1B, ZFR, ZFYVE26, ZKSCAN8, ZMAT5, ZNF174, ZNF410, ZPR1P1, ZSCAN2
